Gene list: 6hr danazol
Species: Rattus norvegicus
Database: Enrichr library TG GATES 2020
Set type: genes differentially expressed in rat or human cells and tissues after a compound
Resource: https://toxico.nibiohn.go.jp/english/

Genes (523):
Trim36, Stau2, Amigo1, Slc30a7, C10h5orf15, Pkn2, Emc6, Ccdc137, Sec31a, Trmt61a, Gpatch4, Mknk2, Acer2, Prelid3b, Wdfy1, Rhob, Ccdc86, Rgs3, Nudt3, Grtp1, Adam11, Adss2, Mmp15, Cdc14b, Csrp2,
Enc1, Ppid, Wdr48, Gucy1b2, Cldn10, Ndufaf4, Zfp612, Hook3, Prex1, Iars1, Kcnj4, Cish, Efr3a, Lsm8, Ip6k2, Hsp90ab1, Me1, Ube3a, Cebpz, Otud4, Clec2d2l2, Lpin1, Ddx21, Urb1, C11h21orf91,
Xpot, Jund, Rad54l2, Eef1akmt2, Tmem45b, Slc13a4, Dcaf13, Mecr, Slco2a1, Dmxl1, Adamts7, Dnajc2, Hsdl2, Rora, Dlgap1, Wtap, Myo18a, Yrdc, Cep44, Wdr46, St3gal1, Psmd3, Slc16a13, Pcbp2, Brix1,
Dock9, Lurap1l, L2hgdh, Plaa, Timm8a1, Mdm2, Insrr, Eif5b, Efna5, Tmem185b, Ncoa5, Pabpc4, Gtpbp4, Klhl25, Tsku, Nploc4, Itsn1, Armc10, Eif1a, Irf2bp2, Simc1, Kpna4, Otud6b, Ptrh2, Nek6,
Dnajb2, Mcts2, Wdr12, Cdpf1, Hars1, Mrpl49, Has2, Cct8, Cdk12, Cdkn1a, Fkbp4, Tnfrsf9, Igfbp1, Scarb1, Herc6, Pno1, Gart, Vps26b, Ttc27, Bmper, Prr12, Cyfip2, Rbm17, Proser2, Sdad1,
Cct2, Prpf38a, Adrm1, Ube2d1, Fbxo30, Krt19, Chordc1, Ticam1, Hes6, Arih1, Usp14, S1pr1, Bfar, Gdf15, Kti12, Rybp, Atoh8, Ube2n, Preb, Cyp4a8, Polr1f, Klf10, Timm9, Pfkfb1, Mrto4,
E2f5, Ppp1r12a, Hars2, Ccl4, Smarca4, Mettl5, Pus3, Lifr, Unc5cl, Srxn1, Mysm1, Zfp280d, Crhr2, Rc3h1, Hsph1, Gnb3, Cxcr5, Il33, Dph5, Mdfic, ZNF638, Dhx9, Fbxl5, Ubxn4, Snhg11,
Jun, Dact2, Cep76, Zfp445, Rab20, Herpud1, Ube2g2, Cinp, Mrpl47, Nop56, Mkrn1, Ctr9, RT1-CE1, Ptpn2, Dgkd, Mphosph10, Cebpd, Coa5, P4ha1, Alas1, Hspb8, Kifc2, Irx3, Idnk, Fubp1,
EIF3J1, Vps37a, Got1, Ppp1r11, Csnk1d, Slc3a2, Top1, Slc25a15, Armc1, Stx2, Utp15, Ankrd24, Poglut3, Inhbe, Tmem33, Acsl6, Ssbp1, Ipo7, Pabir1, Pdhx, Apex1, Pak1ip1, Fam13c, Rbm42, Ppm1g,
Fbxo8, Clcn3, Itga6, Sebox, Tpst1, Zfp36l1, Slc19a2, CBM2, Ddx54, Psmc5, Nmd3, Rab21, Nr1h4, Ss18, Riox1, Phf6, Utp6, Rars1, Sds, Kat14, Fem1b, Rad17, Kiaa0040, Zfp575, Tmem11,
Nip7, Rdh14, Klf12, Vwa3a, Rps6ka5, Cited4, Znhit6, ZMIZ1OS1, Glcci1, Gtf2h1, Pigy, Slc46a3, Ltv1, Eif2b3, Dpy19l3, Hdac2, Stard13, Tmcc1, Ube2k, Klf6, Dnajc30, Ubfd1, Zfas1, Chd1, Tomm20,
RT1-CE16, Rell1, Tcerg1, Rala, Ubqln1, Baiap2l1, Asrgl1, Zc3h15, Arrdc2, Sh3bgrl2, Mpzl2, Sectm1b, Caprin2, Gnl2, Ppan, Edem1, Stip1, Gnl3, Ube2v2, Ddx18, Tsc22d1, Heatr1, Mgat4b, Rrp12, Ccdc97,
Lims2, Dmtn, Inhba, Rbm34, Tfcp2, Polr1b, Itgav, Orm1, Atp6v0a1, Ccn2, Ier3, Snx8, Sgms1, Mrpl38, Azin2, Hnrnpu, Xiap, Sall1, Tle1, Ccdc25, G3bp1, Glrx2, Il17re, Ppcs, Khnyn,
Psmd12, Polg2, Tomm70, Fpgt, Rpf2, Greb1l, Slc25a32, Nus1, Wdr3, Slc43a1, Nolc1, Hyls1, Pgam5, Taf4b, Hivep1, Naa15, Ptprs, Asap1, Ripk4, Itsn2, Fpgs, Cpne7, Dusp6, Cebpb, Ptbp1,
Ppil3, Thoc1, Nop14, Mid1ip1, Sdc1, Eif1b, Trmt6, Gmps, Utp25, Insig2, Arpp19, Dnajc24, Slc40a1, Ldlr, Efna1, Tkt, Nedd9, Dapk1, Imp3, Sox6, Srp9, Nudt4, Adprs, Psmd14, Thoc5,
Socs5, Ube2o, Uchl5, Mios, Dcun1d5, Ctps1, Tm2d3, Prmt3, Leo1, Sptssb, Tnfaip2, Ddit4, Wdr43, Slc35a1, Samd8, Nol8, Rab11a, Arl8b, Trim37, Adpgk, Cpsf6, Mthfr, Polr3e, Ankrd13c, Rt1-ec2,
Nap1l1, Xk, Oaf, Acer3, Ufl1, Ncdn, Hes1, Katna1, Tmem50b, Stat5b, Slc25a25, Gar1, Cdc42ep4, Dhx30, Tmem68, Tnrc6a, Pes1, Cystm1, Rnf138, Tsr1, Nup58, Ahsa1, Ciita, Tfrc, LOC100911719,
Stx17, Usp7, Btg1, Psmg2, Prmt5, Afg2b, Rbm14, Wdr75, Mapk1, Mphosph8, Ctdspl, Rbp7, Atp5if1, Sdsl, Sfpq, Med7, GM50478, Osbpl3, Ncbp1, Zfp770, Rrs1, Rhebl1, Pde4b, Gadd45b, Trmt10c,
Stx18, Inpp5k, Hacd1, Osgin1, Vav2, Txnrd1, Pim3, Cacybp, Noc2l, Bud23, Esf1, Rb1cc1, Gas6, Eif2s1, LOC102555400, Gas5, Rarb, Por, Kif21a, Acyp1, Foxa3, Slc6a9, Tma16, Net1, Caap1,
Anxa7, Gopc, Nifk, Pbdc1, Akap13, Wasl, Ccnd1, Nr0b2, Aimp1, Gnai3, H2-q7-ps1, Eef1e1, Hsf1, Traf4, Sarnp, Ablim3, Deptor, Map4k2, Pkdcc, Slc41a2, Ppp1r15b, Cyp19a1, Pgpep1, Mtap, Nop58,
Ralbp1, Tp53bp2, Slc16a6, Tbk1, Hbs1l, Rbbp8, Mmd2, Cyp26b1, Snrpd3, Rnf126, Rtp3, Fxr1, Myc, Ptprk, Tbc1d31, Mrps2, S1pr2, Zfp622, MFAP1B, Nfkbia, Lmcd1, Riok3, Rint1
